Organism: Homo sapiens
Source: Harmonizome dataset DeepCoverMOA Drug Mechanisms of Action
Set type: drug perturbation
Association: gene-small molecule associations by differential expression of gene following small molecule perturbation
Measurement: protein expression by mass spectrometry

High expression (100):
POF1B AZGP1 NME4 PIP TRIM15 ATP7B ZRSR2 CNTLN HYCC2 SLC9B2 RFNG ZNF444 RETSAT IER5L GPATCH3 ADCK5 MINDY2 PRMT6 STARD4 FAR2 FBXO46 GPR179 SYTL3 ZNF587 PRKCG
ACTN3 DUSP7 PPTC7 B4GALNT1 PSIP1 ARHGAP28 QTMAN ROBO3 SON DOCK11 ELAPOR2 ZNF124 PIM3 IFFO2 ZNF669 TRAF3IP2 EPOP ZNF814 SOCS2 SLC2A13 SMAD1 PRIMPOL SP4 CHURC1 DSCAM
MINDY4 JPH1 CLUH MTRF1L SPIDR ARL15 GLI4 LACC1 EFCAB7 PPP1R15B KLF10 VMA21 PRR14 BCL9 USP27X TCHP TESK1 G2E3 ANKS3 PTPN21 COX16 XIRP1 HYKK ZNF696 MARCHF7
YAF2 WNT10B HFM1 PTPN18 CR2 SIPA1L2 DONSON ERG28 RAB30 TMEM38B SBF2 FGFR2 ZNF746 C5orf34 CHSY3 OBSL1 ALPK1 LRFN4 PEX7 CTNNAL1 FAM135A H3C1 FAM221A CPA4 ITGA6

Low expression (100):
- CCDC112 (coiled-coil domain containing 112)
- FADS1 (fatty acid desaturase 1)
- MYO3A (myosin IIIA)
- GPANK1 (G-patch domain and ankyrin repeats 1)
- ZFP64 (ZFP64 zinc finger protein)
- LRP11 (LDL receptor related protein 11)
- TRIML2 (tripartite motif family like 2)
- TIMM8A (translocase of inner mitochondrial membrane 8A)
- AAMDC (adipogenesis associated Mth938 domain containing)
- RPE (ribulose-5-phosphate-3-epimerase)
- FYRD1 (FYRN and FYRC domains INO80 complex interactor 1)
- CLASP2 (cytoplasmic linker associated protein 2)
- RBPJL (recombination signal binding protein for immunoglobulin kappa J region like)
- ATP5PF (ATP synthase peripheral stalk subunit F6)
- CYP4F22 (cytochrome P450 family 4 subfamily F member 22)
- PAQR7 (progestin and adipoQ receptor family member 7)
- SIGIRR (single Ig and TIR domain containing)
- SPATA2 (spermatogenesis associated 2)
- CSRNP1 (cysteine and serine rich nuclear protein 1)
- EPB41L1 (erythrocyte membrane protein band 4.1 like 1)
- ZNF594 (zinc finger protein 594)
- DAP (death associated protein)
- LGALS1 (galectin 1)
- MSLN (mesothelin)
- FTL (ferritin light chain)
- ZNF526 (zinc finger protein 526)
- NUP62 (nucleoporin 62)
- LRRC46 (leucine rich repeat containing 46)
- PLEKHJ1 (pleckstrin homology domain containing J1)
- PTTG1IP (PTTG1 interacting protein)
- CYTH3 (cytohesin 3)
- TNNC2 (troponin C2, fast skeletal type)
- FGA (fibrinogen alpha chain)
- PCMTD1 (protein-L-isoaspartate (D-aspartate) O-methyltransferase domain containing 1)
- ADIRF (adipogenesis regulatory factor)
- COA4 (cytochrome c oxidase assembly factor 4 homolog)
- MYL6 (myosin light chain 6)
- H2AC18 (H2A clustered histone 18)
- IFNGR1 (interferon gamma receptor 1)
- MFSD8 (major facilitator superfamily domain containing 8)
- OSBPL7 (oxysterol binding protein like 7)
- DCTN2 (dynactin subunit 2)
- SRD5A3 (steroid 5 alpha-reductase 3)
- ADPRH (ADP-ribosylarginine hydrolase)
- XTBD1 (XRN2 binding domain containing 1)
- MIF (macrophage migration inhibitory factor)
- POLR3K (RNA polymerase III subunit K)
- RARA (retinoic acid receptor alpha)
- ADAM22 (ADAM metallopeptidase domain 22)
- PSAP (prosaposin)
- TOMM5 (translocase of outer mitochondrial membrane 5)
- DDAH2 (DDAH family member 2, ADMA-independent)
- TSPAN15 (tetraspanin 15)
- PCBD2 (pterin-4 alpha-carbinolamine dehydratase 2)
- COMMD5 (COMM domain containing 5)
- HGFAC (HGF activator)
- MBP (myelin basic protein)
- TMSB10 (thymosin beta 10)
- MXRA7 (matrix remodeling associated 7)
- TRMT2B (tRNA methyltransferase 2B)
- ATG4D (autophagy related 4D cysteine peptidase)
- PGLS (6-phosphogluconolactonase)
- HOXA9 (homeobox A9)
- BANF1 (barrier to autointegration nuclear assembly factor 1)
- SERAC1 (serine active site containing 1)
- IP6K2 (inositol hexakisphosphate kinase 2)
- NDUFS6 (NADH:ubiquinone oxidoreductase subunit S6)
- NUCB1 (nucleobindin 1)
- STMN2 (stathmin 2)
- NDUFAB1 (NADH:ubiquinone oxidoreductase subunit AB1)
- UQCRH (ubiquinol-cytochrome c reductase hinge protein)
- FKBPL (FKBP prolyl isomerase like)
- UNC80 (unc-80 subunit of NALCN channel complex)
- UBQLN1 (ubiquilin 1)
- DOCK4 (dedicator of cytokinesis 4)
- TIMM9 (translocase of inner mitochondrial membrane 9)
- DNAH2 (dynein axonemal heavy chain 2)
- MAST1 (microtubule associated serine/threonine kinase 1)
- HYPK (huntingtin interacting protein K)
- WDR20 (WD repeat domain 20)
- ZGRF1 (zinc finger GRF-type containing 1)
- FKBP1A (FKBP prolyl isomerase 1A)
- XRCC5 (X-ray repair cross complementing 5)
- STMN1 (stathmin 1)
- DBI (diazepam binding inhibitor, acyl-CoA binding protein)
- CSTF2 (cleavage stimulation factor subunit 2)
- COX5B (cytochrome c oxidase subunit 5B)
- F13A1 (coagulation factor XIII A chain)
- CFAP410 (cilia and flagella associated protein 410)
- RAET1G (retinoic acid early transcript 1G)
- CREG1 (cellular repressor of E1A stimulated genes 1)
- KDF1 (keratinocyte differentiation factor 1)
- ITGB1 (integrin subunit beta 1)
- S100A6 (S100 calcium binding protein A6)
- BAG3 (BAG cochaperone 3)
- CCDC102A (coiled-coil domain containing 102A)
- CHCHD4 (coiled-coil-helix-coiled-coil-helix domain containing 4)
- BID (BH3 interacting domain death agonist)
- GATC (glutamyl-tRNA amidotransferase subunit C)
- BAD (BCL2 associated agonist of cell death)

Gene list: VU 0364439
Link: https://pubchem.ncbi.nlm.nih.gov/compound/46934289
